Benproperine (phosphate)_C32
Homo sapiens, Harmonizome dataset Tahoe Therapeutics Tahoe 100M Perturbation Atlas

Benproperine (phosphate) perturbation in C32 cell line (Tahoe Therapeutics)

Set type: drug perturbation
Association: gene-drug perturbation associations by differential expression of gene following drug perturbation
Measurement: gene expression by RNA-seq

Increased expression (100):
GPC6, IMMP2L, NLGN1, CPEB2, DST, PDE10A, NAV3, MACROD2, MAGI2, LEF1, FHIT, SOX5, CDK14, IGF1R, LSAMP, ZNF704, ST6GALNAC3, PDE4D, AHR, EXOC4, DNAJB6, HNRNPA3, C1orf21, NEGR1, TNIK,
FMN1, LRMDA, NBEA, MEF2A, RAD51B, PIAS2, PRKD1, PCMTD1, REV3L, PTPRM, QKI, EPHA3, NELL1, NAALADL2, NRCAM, MMP16, KCNQ5, CTTNBP2, CNIH3, MAML2, RBMS3, ATXN1, TANC2, CHRM3, LDLRAD4,
TSHZ1, ANKRD11, TMEM65, TNFRSF21, CDC42BPA, ITGB1, MATR3, EPB41L2, SARNP, PSD3, ZNF292, NCOA2, WDFY2, LARGE1, RAB8B, ARNT2, MDFIC, STXBP5, RUNX1, SNX13, SUCO, PSME4, BNC2, LCORL, L3MBTL4,
PAWR, AP3S1, KCNS3, KDM6A, PLCB1, MLLT3, KMT2C, NEK7, BTBD3, PTCHD4, SLC5A3, ACSL3, NRG1, MYO1B, MAPK8, GRIK5, RBMS1, UBQLN1, BTAF1, EPS8, LIFR, RYBP, RASA2, ZFYVE16, MYOF

Decreased expression (100):
GAPDH, VIM, MT2A, FN1, SERPINE2, ENO1, HSP90B1, HSP90AB1, S100A6, LOC112694756, PDIA4, IFI16, UBC, TMSB10, PKM, ACTG1, CALU, PABPC1, NDRG1, HSPA5, TAGLN2, SCD, ERO1A, RPLP1, HLA-B,
EEF2, LDHA, P4HA1, IFRD1, PTMA, P4HB, NUCKS1, WSB1, VGF, CALR, DDIT4, ICAM1, EGLN1, LMNA, IER3, RPL37A, POLR2A, ANXA2, HILPDA, TPR, MT1X, IGFBP3, PITPNC1, ASPH, IGFBP5,
S100A9, ARL6IP1, ZMYND8, AKAP12, RPLP2, TAC4, FTL, ZYX, COG5, AHNAK, KMT2E, MCL1, LOC102724023, IFITM3, SLC25A36, RPS8, POTEF, PDIA3, SRPK2, FLNB, EIF4A1, ATP1A4, ARPC2, RPS19, EIF1,
APP, B2M, FUS, CABIN1, RPS3, PGK1, RPL26, RPS27A, UGP2, APLP2, ZKSCAN1, P4HA2, RPS12, TPT1, WDR45B, KDM3A, GOLGA4, SLC2A3, JUN, TM4SF1, ARPC1B, STAT3, FAM162A, KTN1, RPL19
